Set: Cyp26b1 Skin Knockout GSE40436
Species: Mus musculus
Database: Enrichr library RNA-Seq Disease Gene and Drug Signatures from GEO
Study: GSE40436
Set type: genes differentially expressed between conditions of a GEO RNA-seq study
Resource: http://www.ncbi.nlm.nih.gov/geo/

Up-regulated or higher (496):
Krtap13-20 Bltp2 Abca12 Ablim1 AC152063 Ace2 Acly Acox1 Acsl1 Acta1 Actb Actc1 Actg1 Actn4 Actr3 Afdn Agpat3 Ahnak AI661453 Akr1a1 Aldoa Alox12b Ankrd11 Anxa1 Anxa2
Aox4 Aplp2 App Arcn1 Arf1 Arf6 Arid1a Atp11a Atp1b1 Atp2a2 Atp5f1a Atp5f1b Baiap2 Baz2a Bglap3 Bhlhe40 Btf3 Bzw1 Calm1 Calr Canx Caprin1 Cast Ccnd2 Cct2
Cct5 Cd44 Cdc37 Cdc42 Cdh1 Cdk4 Cdkn1c Cdv3 Cfl1 Chd4 Ckm Cldn1 Clint1 Cltc Col1a2 Col3a1 Col6a1 Col6a2 Copa Cpd Cryaa Cryba1 AIM1 Csde1 Csnk1a1
Ctnna1 Ctnnb1 Ctnnd1 Ctsb Ctsd Cyp26b1 Nopchap1 Dbnl Dcn Ddb1 Ddx17 Ddx39b Ddx3x Ddx5 Degs1 Dhcr24 Dhx9 Dlk1 Dmkn Dnmt1 Dsp Dstn Dusp16 Dync1h1 Dynll1
Eef1a1 Eef1b2 Eef1g Eef2 Egln3 Eif2s3x Eif3a Eif3b Eif3c Eif4a-ps4 Eif4a1 Eif4a2 Eif4b Eif4g1 Eif4g2 Eif4h Eif5a Eif5b Elf5 Elovl4 Emp1 Endod1 Eno1 Epb41 Eprs1
Eps8l2 Erbb2 Esrp1 Evpl Ewsr1 Ezr Fabp5 Fam120a Fasn Flna Flnb Ftl1 Fus Gapdh Gdi2 Gja1 Gjb2 Glrx Gltp Rps18-ps6 Gm10275 Atp6-ps Gm12918 Gm15427 Gm15459
Gm15500 Rpl35rt Gm29216 Gm4366 Gm6166 Rps7-ps3 Gm7336 Gm7536 Gm9794 Gm9843 Gnai3 Gnas Gnb1 Gng12 Gng4 Gpx3 Grb10 Grhl1 Grhl3 Gsn Gtf2i H3f3a H3f3b Hba-a1 Hba-a2
Hbb-bs Hdgf Hdlbp Hmgb1 Hmgcr Hmgcs1 Hmgn1 Hnrnpa1 Hnrnpa2b1 Hnrnpa3 Hnrnpab Hnrnpc Hnrnpf Hnrnph1 Hnrnpk Hnrnpl Hnrnpm Hnrnpu Hnrnpul2 Hsp90aa1 Hsp90ab1 Hsp90b1 Hspa4 Hspa5 Hspa8
Hspa9 Hspb1 Hspd1 Huwe1 Igf2 Igfbp5 Ipo5 Iqgap1 Irf6 Jak1 Jup Kank1 Kdm5b Kif1c Kif21a Klf3 Klk10 Kmt5a Kpnb1 Krt15 Krt19 Krt4 Krtdap Lad1 Lamp1
Laptm4a Ldha Lgalsl Lima1 Limk2 Lipk Lipm Loricrin Lox Ly6g6c Lypd5 Macf1 Maged1 Mal Mall Map7 Mest Mki67 Mknk2 Mlec Morf4l2 Mprip Mpzl2 Msh6 mt-Atp6
mt-Co1 mt-Co2 mt-Co3 mt-Cytb mt-Nd1 mt-Nd2 mt-Nd4 mt-Nd5 mt-Nd6 Mybbp1a Mycbp2 Myh3 Myh8 Myh9 Myo18a Naca Nap1l1 Nbeal2 Nckap1 Ncoa4 Ndrg1 Nebl Nedd4 Net1 Niban2
Nisch Noct Nono Notch1 Npm1 Nsd1 Nsun2 Nucleolin Nudt4 Oxct1 P4hb Pa2g4 Pabpc1 Pard3 Pcbp2 Pcdh1 Pcyox1 Pdcd6ip Pdia3 Pdzd2 Peg3 Perp Pgam1 Pgk1 Gpi1
Pik3r1 Pkm Pkp3 Pla2g4b Plagl1 Plekhh1 Pls3 Plxna1 Plxnb2 Polr2a Ppia Ppl Ppp1cb Ppp2ca Prdx2 Prelid1 Prom2 Prpf8 Prrc2a Prrc2b Prrc2c Psap Psmd2 Psors1c2 Ptbp1
Ptma Ptpn13 Ptprf Rab10 Rab11a Rac1 Rack1 Rad23b Rbm3 Rbm39 Rcn1 Rmnd5a RP24-560O24 Rpl10 Rpl10a Rpl11 Rpl13 Rpl13a Rpl14 Rpl14-ps1 Rpl17 Rpl18 Rpl18a Rpl19 Rpl21
Rpl22 Rpl23 Rpl23a-ps3 Rpl23a Rpl26 Rpl27a Rpl28 Rpl28-ps1 Rpl3 Rpl3-ps1 Rpl30 Rpl31 Rpl32 Rpl4 Rpl41 Rpl6 Rpl7 Rpl7a Rpl8 Rpl9 Rplp0 Rplp1 Rplp2 Rps10 Rps11 Rps12
Rps12-ps3 Rps13 Rps14 Rps15 Rps15a Rps16 Rps17 Rps19 Rps2-ps13 Rps20 Rps23 Rps23-ps1 Rps24 Rps25 Rps26 Rps27a Rps28 Rps3 Rps3a1 Rps4x Rps5 Rps6 Rps6-ps4 Rps7 Rps8
Rps9 Rpsa Rpsa-ps10 Rrbp1 Sbsn Scd2 Scel Scpep1 Sdc1 Sec16a Sec31a Serbp1 Serpinh1 Set Sf3b1 Sf3b2 Sf3b3 Sfn Sfpq Sgpp1 Slc25a37 Slc26a2 Slc2a1 Slc38a4 Slc38a6
Smarca4 Son Sp6 Sptan1 Sqle Srebf2 Srrm1 Srrm2 Srsf1 Srsf2 Srsf3 Srsf5 Srsf6 Ssrp1 Stk38 Sumo2 Tacstd2 Taldo1 Tardbp Tcf25 Tcp1 Tead1 Teddm3 Tet3 Tgm1
Them5 Thrap3 Tiam1 Tjp1 Tjp2 Tlcd3a Tle3 Tmed2 Tmem123 Tmsb4x Tpcn1 Tpi1 Tpm1 Tpm2 Tpm3-rs7 Tpm4 Tpt1 Tpt1-ps3 Trim28 Trim29 Trip12 Tuba1a Tuba1b Tubb5 Tubb4b
Uba1 Uba52 Ubap2l Ubb Ubc Upk1b Usp47 Vat1 Vcp Vsig10l Wdr1 Wnk1 Ybx1 Ybx3 Ywhae Ywhaz Zdhhc5 Zfp36l1 Zmiz1 Zfp750

Down-regulated or lower (498):
Kplce, Krtap13-21, 4930438A08Rik, Abhd12b, Acacb, Acadl, Acadm, Acads, Acadvl, Acan, Aco2, Acp3, Acp7, Acsbg1, Adam11, Adamts1, Adamts5, Adgrb2, Adhfe1, Adipoq, Aebp1, Agpat4, Agpat5, Ahnak2, Aldh1l2,
Aldh3b3, Alox12, Aloxe3, Alpl, Angptl2, Angptl4, Ano7, Aoc3, Aqp1, Aqp7, Arhgap24, Arhgap40, Arhgef40, Arsa, Arvcf, Asah2, Asns, Aspn, Nat8l, Asprv1, Atosa, Atp13a4, Atp1a2, Atp2a3, Atp6v1b1,
Atp6v1c2, Atp8b2, B2m, Bbox1, BC048546, BC100530, BC117090, Bgn, Blmh, Bpifa2, Btc, Btg2, C1qtnf1, C1qtnf3, C1qtnf6, C3, Ca3, Cadm3, Calca, Calm4, Calml3, Cav1, Cav2, Cavin3, Ccer2,
Ccl21a, Ccn3, Ccng2, Cd36, Cdsn, Ces2f, Ces2g, Cfap57, Chchd10, Rnf227, Chd5, Chdh, Chl1, Cidea, Cidec, Cited2, Clca2, Clca3a2, Clec2g, Clic4, Cln8, Cma1, Cobl, Col11a1, Col11a2,
Col16a1, Col1a1, Col26a1, Col2a1, Col4a1, Col5a1, Col6a3, Col7a1, Coq8a, Cpa3, Cpa4, Cpm, Cpt1b, Cpt2, Crat, Crct1, Cry2, Csf2rb, Csf2rb2, Csnk2a2, Cspg4, Cst6, Csta1, Ctdsp2, Cthrc1,
Ctnnbip1, Ctsc, Cxadr, Cxcl14, Cyp11a1, Cyp2b19, Daam2, Decr1, Dedd2, Dhcr7, Dlx3, Dmp1, Dnase1l2, Dock8, Dsg1a, Dusp14, Dynap, Ebf1, Ebf2, Eci1, Ecm1, Egr3, Ehd2, Elovl1, Emilin2,
Emilin3, Eno1b, Enpp2, Epas1, Ephb6, Esyt1, Fabp4, Fam13a, Fam53b, Far2, Fbln2, Fbln5, Fbn1, Fbn2, Fcgrt, Fetub, Fgd5, Fgfr1, Flg, Flg2, Fmo2, Fn1, Fndc9, Fry, Ftl2-ps,
Furin, Galnt6, Gas6, Gas7, Gcat, Gcnt2, Gdpd2, Gfra2, Ggct, Gjb4, Gjb5, Glud1, Ftl1-ps1, Gm10335, Gm11478, Gm11992, Il11ra3, Gm13394, Gm15501, GM20721, GM28046, Krtap13-23, Gm6311, Gm94, Gnai1,
Golga7b, Gpd1, Gpr65, Gpsm1, Gpt, Gpt2, Gramd1c, Grap, Grem2, Grina, Grm4, H1f0, H60c, Hal, Hcar1, Hdc, Hephl1, Hmgcs2, Hmox1, Homer2, Hr, Hrnr, Hspa12a, Hspg2, Htra1,
Ibsp, Id4, Idh3a, Ifrd1, Igfbp2, Il18, Il1r2, Il1rn, Il20rb, Il22ra1, Il22ra2, Il34, Il36b, IL1F9, Il36rn, Il6ra, Impdh1, Inf2, Irs2, Irs4, Itih5, Itm2b, Itm2c, Itpr3, Itprid2,
Ivl, Kcnj12, Kcnk3, Kctd4, Kif26a, Kit, Klhdc7a, Klk5, Klk7, Klk9, Kprp, Krt1, Krt10, Krt14, Krt17, Krt23, Krt25, Krt27, Krt5, Krt6a, Krt71, Krt73, Krt77, Krt78, Krt80,
Krtap13, Krtap3-2, Lama2, Lamb3, Lamc3, Lars2, Lce1a1, Lce1a2, Lce1b, Lce1c, Lce1d, Lce1e, Lce1f, Lce1g, Lce1h, Lce1i, Lce1j, Lce1l, Lce1m, Lce6a, Lgals3, Lgals4, Lgals7, Lgr6, Lhx2,
Lifr, Lin9, Lipe, Lix1l, Lmbr1l, Lmna, Lnx1, Lpin1, Lpl, Lpo, Lrig1, Lrrc15, Lrrc17, Lrrc8e, Ltbp2, Lum, Ly6d, Ly6e, Lynx1, Maf, Mafb, Magel2, Map2, Mboat2, Mcur1,
Me1, Megf6, Tmt1a, Mical1, Miga2, Mmp2, Mmp9, Msn, Mtss2, Mturn, Mxd1, Mxd4, Myh11, Mylip, Mylk, Naaa, Nampt, Nccrp1, Nfatc1, Nfia, Nfic, Nkd1, Nlrp10, Npl, Nrp2,
Nt5c3, Numbl, Oas1f, Ogdh, Olfml2a, Oplah, Osr2, Padi2, Pak3, Pakap, Pald1, Palmd, Pck1, Pck2, Pcx, Pdk2, Pdk4, Peli2, Phgdh, Phldb1, Phyhip, Pianp, Pkp1, Pla2g2f, Plcxd1,
Plcxd2, Plet1, Plin1, Plin4, Plk3, Plpp3, Pnpla2, Podn, Pof1b, Pou3f1, Pou6f1, Pparg, Ppp1r15a, Prdm1, Prelp, Prkar2b, Prr9, Prxl2a, Prxl2b, Ptgfrn, Ptgs1, Ptgs2, Ptpn21, Rarres1, Rassf5,
Retreg1, Rftn1, Rgma, Rgs2, Rnf225, Robo2, Rora, RP24-545I11, Rps2, Sack1g, Sdcbp2, Sdr16c5, Serpina12, Serpinb1a, Serpinb3b, Serpinb3c, Serpinb5, Serpinb6c, Sfrp2, Sfxn3, Sh3pxd2a, Skint2, Slc19a2, Slc1a5, Slc22a4,
Slc25a19, Slc35e4, Slc36a2, Slc39a8, Slc46a2, Slc6a4, Slc6a6, Slc71a2, Slc7a8, Slit3, Smgc, Smoc1, Smpd3, Sod3, Sox18, Sphk1, Spink5, Spo11, Spp1, Sprr1a, Spsb3, Srcin1, Sspn, Stab1, Stfa2,
Stfa3, Stk10, Susd2, Tacc2, Tbc1d9, Tcf4, Tdh, Tead4, Tef, Tex264, Tgfbr2, Thrsp, Thy1, Timp2, Timp3, Tmem177, Tmem184b, Tmem63a, Tmprss4, Tnc, Tnn, Tns1, Tns3, Tpm3, Trex2,
Trf, Trps1, Tsc22d3, Tspan18, Tspo, Tuba4a, Tuba8, Tubb2a, Txnip, Txnrd1, Tyrp1, Ubl3, Urah, Vasn, Vim, Vwa2, Wdr45, Wipf1, Xdh, Xkrx, Yod1, Ypel2, Ypel3
